Organism: Homo sapiens
Source: Enrichr library LINCS L1000 Chem Pert
Set type: genes differentially expressed after treatment with a drug or compound
Resource: https://clue.io/

Up-regulated or higher (26):
AKAP12, ALDH1A2, BHLHE40, CA12, CDKN1A, CRAT, DDIT4, DUSP4, GDF15, HERPUD1, HMGCS1, HOXC6, INSIG1, LDLR, MAGEA3, MAGEA6, MSMO1, PER1, PSAT1, SGK1, SLC16A1, SPTBN1, SQLE, TFF1, TLR4,
TNFAIP3

Down-regulated or lower (35):
- ACTG2 (actin gamma 2, smooth muscle)
- ADGRG2 (adhesion G protein-coupled receptor G2)
- AGT (angiotensinogen)
- AOC1 (amine oxidase copper containing 1)
- BCAM (basal cell adhesion molecule (Lutheran blood group))
- CALM1 (calmodulin 1)
- CD24 (CD24 molecule)
- CDC42EP3 (CDC42 effector protein 3)
- CEACAM6 (CEA cell adhesion molecule 6)
- CHD7 (chromodomain helicase DNA binding protein 7)
- CP (ceruloplasmin)
- CPB1 (carboxypeptidase B1)
- CYB561 (cytochrome b561)
- DKK3 (dickkopf Wnt signaling pathway inhibitor 3)
- EPCAM (epithelial cell adhesion molecule)
- FAM107A (family with sequence similarity 107 member A)
- FOLR1 (folate receptor alpha)
- GLS (glutaminase)
- HMGN3 (high mobility group nucleosomal binding domain 3)
- HP (haptoglobin)
- KRT19 (keratin 19)
- LYPD1 (LY6/PLAUR domain containing 1)
- MYLK (myosin light chain kinase)
- PCP4 (Purkinje cell protein 4)
- PEG10 (paternally expressed 10)
- PLEKHB1 (pleckstrin homology domain containing B1)
- PODXL (podocalyxin like)
- RNF128 (ring finger protein 128)
- SH3YL1 (SH3 and SYLF domain containing 1)
- SNAP25 (synaptosome associated protein 25)
- STK26 (serine/threonine kinase 26)
- TRA2A (transformer 2 alpha homolog)
- TSPAN12 (tetraspanin 12)
- TSPAN13 (tetraspanin 13)
- UCHL1 (ubiquitin C-terminal hydrolase L1)

Set: LJP005 SKBR3 3H-PHA-665752-10
